NNMT
Homo sapiens, Enrichr library LINCS L1000 CRISPR KO Consensus Sigs

Set type: genes differentially expressed after knockdown, knockout, mutation or overexpression of the named gene
Resource: https://maayanlab.cloud/sigcom-lincs/#/Download

Up-regulated or higher (246):
FAM107A FGFBP1 SLC15A2 CYB561 UGT2A3 STOM GPM6B GNAL GAL CSTA ELL2 CXCL5 CIAO3 KLK2 HRAS CORO1C TMEM131L BMP2 CCN2 RUBCNL CSRP2 LCK MUC2 R3HDM4 EDNRB
RPS4Y1 TOX CPE VSNL1 KRT14 KRT5 ADH5 GTPBP8 CALB1 L1TD1 DAPK1 OPHN1 RHOB DSG3 PTBP3 PDE4DIP RNPS1 TUBB2B NUDT4 DMTF1 LGR5 SET MYBPC1 CX3CL1 RAB21
IFRD2 TAF10 PACSIN2 SPRR2B TFF1 CEACAM1 PHLDA1 AREG BIN1 SWAP70 MFGE8 GLYAT CAVIN3 LEFTY1 SH3TC1 BBOX1 CD52 AGT PI3 TUBB2A AZGP1 VILL TANK CYP46A1 IGFBP6
LYN ITPKB PLA2G2A HSPA2 CHAC1 IRF6 SPRR3 DDIT3 PPP1R15A KRT15 ARPP21 PDZK1IP1 GPX2 BSPRY FLT3 DHDDS CHRDL1 SCD5 ABCB1 SNCA PSMB9 EEF1D LGALS4 SOX9 POSTN
FBLN5 ADA ZHX2 FHL1 KLF4 GABRA5 ZNF195 PRUNE2 NKX3-1 NPY BIK KRT16 CAP1 F2RL1 DERA CRYM SLC1A1 PDE4B TMEM38B TNFRSF11B CCK TRIM29 TPM2 AKAP1 MUC5AC
KDM5D SAT1 DSP SLC7A11 KHDRBS3 TGFBR2 ARG2 MAFF DCK TSPAN1 RPL35 DCUN1D4 PWP1 PERP MSMB FOXG1 LGMN INPP5F SERPINB2 AKIRIN1 SMAGP DPP4 GABRP CLDN10 ESRP1
PUF60 EXOC5 SLC3A1 TCTN2 KRT6B ALDH1A1 LTF IL1R2 DDX3Y USP9Y AOC1 SLC25A6 MRPL23 PSMD13 RASSF1 GMDS RBP4 RPS5 PTN CEACAM5 KLF6 UPP1 SPRR1A SAP18 KRT19
EGR1 RRAGC MCOLN1 PHLDA2 GNA13 KLRK1 HSPB1 SEL1L3 TDRD7 CRABP1 SMCO4 KLK3 SLC4A4 RLN1 YWHAH MMP10 FABP7 NDRG1 CRYAB WEE1 SAV1 TUBD1 RPL14 MAL AKAP12
HSPA1A IDO1 PAGE4 CA9 EIF3F MRPS18A ANGPT1 AMACR ISG20 SERPINB5 PDZK1 CD2 TIMP4 KRT6A SH3BGRL3 YBX3 IER3 MAP7 BAALC TEX10 PGAP2 RASGRP1 GALNT14 QRSL1 SINHCAF
TF TRIB3 SPRR1B KCNJ16 GYPC SPINK4 CXCL14 EIF1AY SIRT3 GPX3 FKBP5 TNFAIP3 KDELR3 HLA-B IL17RB SERPINB1 PKP1 CEMIP ATF3 SCG2 RAB29

Down-regulated or lower (248):
AASDHPPT, ABCC5, ACADVL, ACAT1, ADAM9, ADGRF5, AGRN, AHR, ALDH1A2, ALOX5, AMIGO2, ANKS1A, ANO1, ANXA6, ATRN, ATXN1, BACE1, C1QB, C4BPA, CAV2, CCDC92, CCNE2, CCNL2, CCP110, CCR1,
CDCA4, CDH11, CDIPT, CDKN1C, CDR2L, CEP170, CHN1, CHN2, CHST1, CLGN, CLPX, COL10A1, COL11A1, COL15A1, COL3A1, COL4A5, COL5A1, COL5A2, COMT, CPOX, CREG1, CRIP2, CSAD, CSGALNACT2, CST6,
CTNNAL1, CTSH, CTSK, CYBB, DCP2, DDX3X, DIO2, DIP2C, DLK1, DMBT1, DMXL2, DNAJA3, DOCK1, DOCK10, DOCK9, DPY19L1, DPYD, DST, DYNC2H1, EDNRA, EIF5A, ELF4, ELOVL5, EMP3, ENTPD1,
EPS8, ESR1, F13A1, FADS1, FADS2, FAM13A, FBP1, FCER1G, FCGR2A, FCGR2B, FCGR2C, FDX1, FGFR2, FGL2, FJX1, FLRT2, FZD2, FZD6, G6PD, GABRE, GALC, GALNT10, GBE1, GCLM, GOLGA8A,
GRB7, GREB1, GREM1, GRIA2, GSTM3, GUSB, HHEX, HOPX, HPGD, ICMT, IFI6, IFIT1, IFT57, IGFBP4, INHBB, INPPL1, IRS1, ISG15, ITGAM, ITPRID2, JCHAIN, KCNK3, KRT7, LAMA5, LAMB1,
LAMB2, LAMC1, LAPTM4B, LEF1, LGALS3BP, LIPA, LOXL2, LRP5, LRP8, LY6E, MAGEA1, MAGEA12, MAGEA3, MAGEA6, MATN2, MCUR1, MDFIC, MMP2, MNDA, MPDZ, MPRIP, MS4A3, MSANTD2, MTCL1, MXRA5,
MYOF, NELL2, NID2, NOTCH2NLA, NR2F1, NR2F2, NRP1, NT5E, NUP133, NXN, OAS3, OBSL1, P4HTM, PBX1, PCGF2, PDE8A, PDGFC, PDGFRA, PDPK1, PDZRN3, PEG3, PHTF2, PIEZO1, PIKFYVE, PLAAT3,
PLAT, PPOX, PRAME, PRKCZ, PRP4K, PSMD10, PTCH1, RAI14, REEP5, RHOBTB3, RIN2, RTN3, RXRA, SAMSN1, SCGB1D2, SCPEP1, SDF4, SEC23A, SEC24A, SECISBP2L, SEMA3C, SERPINA5, SEZ6L2, SFRP1, SFRP4,
SFTPB, SIDT2, SLC19A2, SLC20A1, SLC24A3, SLC25A24, SLC30A1, SLC31A2, SLC35F2, SLIT2, SMARCA1, SMC1A, SNAI2, SOCS5, SREBF1, SRGN, STAR, STT3A, SULT1A1, TBC1D9, TBC1D9B, TFRC, TGFB1, TGM2, TMED5,
TMEM123, TMEM165, TMEM45A, TMT1A, TNFAIP2, TNS3, TPPP3, TRIM24, TYMS, UCP2, USP6NL, VAMP7, VCL, VDR, VEGFA, VKORC1, WLS, WNT5A, WT1, ZCCHC14, ZFPM2, ZNF217, ZSCAN31
